# LJP009 HEPG2 24H-GSK-1059615-0.37

Organism: Homo sapiens
Source: Enrichr library LINCS L1000 Chem Pert
Set type: genes differentially expressed after treatment with a drug or compound
Resource: https://clue.io/

Up-regulated or higher (41):
AHNAK2 ALDH6A1 ANG ANKRD36B ATP1A2 CCNG2 CD44 CRYAB CST1 CTSD DNPH1 DST ERBB3 FGFR3 FOXN3 GAS1 HDAC6 HSD17B11 MAP7 MARCKS MARCKSL1 MDK MYH10 MYO6 NIPSNAP1
NR1D2 PDGFC PDZK1IP1 PKP4 PNMA2 PYGL RBKS RCN1 RHOBTB1 RNASE4 SRC TBC1D4 TNS3 TWF2 TXNIP ZSCAN18

Down-regulated or lower (33):
- AKR1B10 (aldo-keto reductase family 1 member B10)
- ALDOA (aldolase, fructose-bisphosphate A)
- CADM1 (cell adhesion molecule 1)
- COL1A2 (collagen type I alpha 2 chain)
- COL4A6 (collagen type IV alpha 6 chain)
- DHRS2 (dehydrogenase/reductase 2)
- GALNT3 (polypeptide N-acetylgalactosaminyltransferase 3)
- GCLM (glutamate-cysteine ligase modifier subunit)
- GLIPR1 (GLI pathogenesis related 1)
- GPI (glucose-6-phosphate isomerase)
- GRWD1 (glutamate rich WD repeat containing 1)
- HSPB8 (heat shock protein family B (small) member 8)
- ID3 (inhibitor of DNA binding 3)
- IFI27 (interferon alpha inducible protein 27)
- IGFBP5 (insulin like growth factor binding protein 5)
- JCHAIN (joining chain of multimeric IgA and IgM)
- KLK11 (kallikrein related peptidase 11)
- KRT14 (keratin 14)
- KRT17 (keratin 17)
- MECOM (MDS1 and EVI1 complex locus)
- NPM3 (nucleophosmin/nucleoplasmin 3)
- ODC1 (ornithine decarboxylase 1)
- PGAM1 (phosphoglycerate mutase 1)
- PMM2 (phosphomannomutase 2)
- PTHLH (parathyroid hormone like hormone)
- S100A10 (S100 calcium binding protein A10)
- SERHL2 (serine hydrolase like 2)
- SERPINE1 (serpin family E member 1)
- SLPI (secretory leukocyte peptidase inhibitor)
- STK17A (serine/threonine kinase 17a)
- TFRC (transferrin receptor)
- TGFBI (transforming growth factor beta induced)
- TPPP3 (tubulin polymerization promoting protein family member 3)
